TAK-733_NCI-H23
Homo sapiens, Harmonizome dataset Tahoe Therapeutics Tahoe 100M Perturbation Atlas

TAK-733 perturbation in NCI-H23 cell line (Tahoe Therapeutics)

Set type: drug perturbation
Association: gene-drug perturbation associations by differential expression of gene following drug perturbation
Measurement: gene expression by RNA-seq

Increased expression (100):
- EEF2 (eukaryotic translation elongation factor 2)
- HSP90AB1 (heat shock protein 90 alpha family class B member 1)
- PABPC1 (poly(A) binding protein cytoplasmic 1)
- MYH9 (myosin heavy chain 9)
- TXNRD1 (thioredoxin reductase 1)
- GRAMD1B (GRAM domain containing 1B)
- HIVEP2 (HIVEP zinc finger 2)
- HNRNPA1 (heterogeneous nuclear ribonucleoprotein A1)
- HSPA8 (heat shock protein family A (Hsp70) member 8)
- WNK1 (WNK lysine deficient protein kinase 1)
- ADAR (adenosine deaminase RNA specific)
- PRKDC (protein kinase, DNA-activated, catalytic subunit)
- PLEC (plectin)
- EEF1A1 (eukaryotic translation elongation factor 1 alpha 1)
- TPM3 (tropomyosin 3)
- MACF1 (microtubule actin crosslinking factor 1)
- BRD2 (bromodomain containing 2)
- TIPARP (TCDD inducible poly(ADP-ribose) polymerase)
- FUS (FUS DNA/RNA binding protein)
- INTS6 (integrator complex subunit 6)
- PPP6R3 (protein phosphatase 6 regulatory subunit 3)
- RUNX1 (RUNX family transcription factor 1)
- KRT18 (keratin 18)
- HUWE1 (HECT, UBA and WWE domain containing E3 ubiquitin protein ligase 1)
- SFPQ (splicing factor proline and glutamine rich)
- PDE4D (phosphodiesterase 4D)
- KMT2D (lysine methyltransferase 2D)
- HERC4 (HECT and RLD domain containing E3 ubiquitin protein ligase 4)
- PRRC2A (proline rich coiled-coil 2A)
- DST (dystonin)
- UBAP2L (ubiquitin associated protein 2 like)
- NFAT5 (nuclear factor of activated T cells 5)
- UBR4 (ubiquitin protein ligase E3 component n-recognin 4)
- YAP1 (Yes1 associated transcriptional regulator)
- FLNA (filamin A)
- EIF4G3 (eukaryotic translation initiation factor 4 gamma 3)
- ATP11A (ATPase phospholipid transporting 11A)
- RPL3 (ribosomal protein L3)
- NONO (non-POU domain containing octamer binding)
- DNAJC5 (DnaJ heat shock protein family (Hsp40) member C5)
- KPNA4 (karyopherin subunit alpha 4)
- SMAD3 (SMAD family member 3)
- REL (REL proto-oncogene, NF-kB subunit)
- NFE2L2 (NFE2 like bZIP transcription factor 2)
- TRIO (trio Rho guanine nucleotide exchange factor)
- ZSWIM6 (zinc finger SWIM-type containing 6)
- CTTN (cortactin)
- SNRNP200 (small nuclear ribonucleoprotein U5 subunit 200)
- TLN1 (talin 1)
- NR4A3 (nuclear receptor subfamily 4 group A member 3)
- ACTN1 (actinin alpha 1)
- HNRNPA2B1 (heterogeneous nuclear ribonucleoprotein A2/B1)
- PDLIM5 (PDZ and LIM domain 5)
- HOMER1 (homer scaffold protein 1)
- EGR1 (early growth response 1)
- CEP250 (centrosomal protein 250)
- ARID1A (AT-rich interaction domain 1A)
- PDE10A (phosphodiesterase 10A)
- DNAJA1 (DnaJ heat shock protein family (Hsp40) member A1)
- COPA (coat protein complex I subunit alpha)
- CSNK1A1 (casein kinase 1 alpha 1)
- ATP1B3 (ATPase Na+/K+ transporting subunit beta 3)
- ANO6 (anoctamin 6)
- IPO7 (importin 7)
- KCNMA1 (potassium calcium-activated channel subfamily M alpha 1)
- AEBP2 (AE binding protein 2)
- ITGB1 (integrin subunit beta 1)
- TRIP12 (thyroid hormone receptor interactor 12)
- ZFAND3 (zinc finger AN1-type containing 3)
- EIF4G2 (eukaryotic translation initiation factor 4 gamma 2)
- SHB (SH2 domain containing adaptor protein B)
- ANKRD17 (ankyrin repeat domain 17)
- SRRM2 (serine/arginine repetitive matrix 2)
- DOCK5 (dedicator of cytokinesis 5)
- STAT3 (signal transducer and activator of transcription 3)
- MEF2D (myocyte enhancer factor 2D)
- APLP2 (amyloid beta precursor like protein 2)
- CLTC (clathrin heavy chain)
- SNAP25 (synaptosome associated protein 25)
- ERRFI1 (ERBB receptor feedback inhibitor 1)
- NUMA1 (nuclear mitotic apparatus protein 1)
- SND1 (staphylococcal nuclease and tudor domain containing 1)
- SEMA3C (semaphorin 3C)
- SF3B1 (splicing factor 3b subunit 1)
- RAB7A (RAB7A, member RAS oncogene family)
- CPNE1 (copine 1)
- CCDC200 (coiled-coil domain containing 200)
- ZBTB1 (zinc finger and BTB domain containing 1)
- NEDD4L (NEDD4 like E3 ubiquitin protein ligase)
- DIDO1 (death inducer-obliterator 1)
- DYNC1H1 (dynein cytoplasmic 1 heavy chain 1)
- SRSF6 (serine and arginine rich splicing factor 6)
- RAD23B (RAD23 nucleotide excision repair protein B)
- PRRC2B (proline rich coiled-coil 2B)
- DCTN1 (dynactin subunit 1)
- SET (SET nuclear proto-oncogene)
- FKBP4 (FKBP prolyl isomerase 4)
- SVIL (supervillin)
- PTPRN2 (protein tyrosine phosphatase receptor type N2)
- SPTAN1 (spectrin alpha, non-erythrocytic 1)

Decreased expression (100):
TMSB10, HSPA5, PTMA, GAPDH, VIM, MYL12B, TPT1, RPL35A, RPL37, HSP90B1, ZBTB20, RPLP1, AKAP12, MYL12A, WSB1, RPS27A, ERO1A, RSF1, RPL34, GNAS, MT2A, SCD, RPS21, PHLDB2, RPL26,
TM4SF1, RPL12, KDM3A, RTN4, RPL31, RPL37A, SLC2A3, TPM4, RPS24, S100A6, BBX, TFPI2, RPS29, TMEM165, ZMYND8, SLC25A36, SEPTIN7, RPS19, BASP1, RPL11, TAX1BP1, IER3, RPS27, RPL36, FTL,
YBX3, RPLP2, ZFR, RPS6, OSMR, TAS2R14, CALM2, GCC2, ATRX, NUCKS1, RYR3, CCDC91, RPS15, CAVIN1, SLC38A1, KHDRBS1, S100A11, EHBP1, NCOA7, ZNF292, ITSN1, ANKRD12, RPL19, CLDN1, PHF21A,
RBM25, VDAC1, RPL23, SMC4, IFI6, PLEKHA5, RPS8, TANC2, RPL9, THOC2, YWHAB, SBF2, KDM2A, RPS25, ANKIB1, RPS3, MARCKS, GOLGA4, TUT4, LATS2, RPL36A, RPL4, ARID4B, RPS20, PFN1
